BRD-A15530910_-666_HEPG2_6.0_h_10.0_um
Homo sapiens, Harmonizome dataset LINCS L1000 CMAP Signatures of Differentially Expressed Genes for Small Molecules

Set type: small molecule perturbation
Association: gene-small molecule associations by differential expression of gene following small molecule perturbation
Measurement: gene expression by L1000 assay

Increased expression (51):
1060P11.3 ACAT2 CAST CD200 CD24 CEACAM7 CHMP4A CLGN COCH CRISP3 CXCL13 CYP51A1 DAB2 DHCR24 DHCR7 ENTPD1 FADS1 FDFT1 FDPS FGG FYB1 GIMAP4 GNPTAB GREM1 HMGCR
HMGCS1 HSPB8 IDI1 IKZF1 ITPR1 KCNN4 LDLR LIMCH1 LY75 MAP7 MCTP1 MSMO1 NNMT NPTX2 RCAN1 S100A8 S100A9 SCGB1D2 SERINC5 SPARC SQLE TFAP2B TMEM97 TRIB3 TUSC3
ZEB2

Decreased expression (29):
ADH1B, FMO3, AKR1C2, FHL1, ID4, IRS1, ADRB2, G0S2, TFF1, RBP4, FOXD1, SLC39A6, RAD23B, IFITM3, AUTS2, SLC1A1, RHOBTB3, AKR1C1, RGCC, TIMP4, TUBB6, PRELP, IFITM2, CHAC1, LGALS3BP,
GPX3, TCF4, CASP2, SPRY1
